Organism: Homo sapiens
Source: Harmonizome dataset Tahoe Therapeutics Tahoe 100M Perturbation Atlas
Set type: drug perturbation
Association: gene-drug perturbation associations by differential expression of gene following drug perturbation
Measurement: gene expression by RNA-seq

Increased expression (100):
CYP24A1, MT2A, ITGB1, TXNRD1, MYH9, ENO1, GRAMD1B, CEMIP, HNRNPA2B1, ELL2, SLTM, HSPA8, CXCL8, PLEC, LANCL2, RACK1, KCNMA1, LAMB3, SPAG9, DYNC1H1, PM20D1, MKI67, GOLGB1, RPS3, TOP1,
DDX5, TBC1D22A, HSP90AB1, ANKRD11, BNIP3L, HYOU1, BCAR3, HSP90B1, THSD4, CSNK1A1, DSPP, LAMA4, TPI1, APLP2, HNRNPU, HSP90AA1, MACF1, MORF4L2, ATP11A, HSPA5, TUBB4B, BLZF1, MCL1, EZR, EEF2,
NR4A3, NTSR1, SF3B1, HUWE1, LDHA, LRBA, HDLBP, PYGL, NHS, TPM3, CAMTA1, HNRNPA1, ARRDC3, TES, RPS12, RPL3, HNRNPH1, PPP1R15A, PRRC2C, PGK1, AKAP12, DNAJC3, ATP2B1, UBC, IGFBP3,
NIPBL, GBE1, RPS4X, RABGEF1, ITGA2, NCKAP1, GPAT3, FAM13A, MAP4K4, SERF2, NFE2L1, FLNA, MAP3K20, PRKAR1A, UBA6, SPTBN1, RBM39, FHIP1A, KIF5B, GSTP1, PJA2, LRP12, SKP1, SEC61G, RIMS2

Decreased expression (100):
- ERO1A (endoplasmic reticulum oxidoreductase 1 alpha)
- TMSB10 (thymosin beta 10)
- EGFR (epidermal growth factor receptor)
- GPRC5A (G protein-coupled receptor class C group 5 member A)
- GAPDH (glyceraldehyde-3-phosphate dehydrogenase)
- EFNA5 (ephrin A5)
- CAV1 (caveolin 1)
- PTPRM (protein tyrosine phosphatase receptor type M)
- ASPH (aspartate beta-hydroxylase)
- CEACAM6 (CEA cell adhesion molecule 6)
- ACTG1 (actin gamma 1)
- ZMYND8 (zinc finger MYND-type containing 8)
- TMTC2 (transmembrane O-mannosyltransferase targeting cadherins 2)
- CST3 (cystatin C)
- SCD (stearoyl-CoA desaturase)
- LRP1B (LDL receptor related protein 1B)
- S100A10 (S100 calcium binding protein A10)
- BIRC3 (baculoviral IAP repeat containing 3)
- CCND1 (cyclin D1)
- TNS3 (tensin 3)
- PHLDB2 (pleckstrin homology like domain family B member 2)
- RIN2 (Ras and Rab interactor 2)
- AHNAK (AHNAK nucleoprotein)
- PATJ (PATJ crumbs cell polarity complex component)
- SEMA3C (semaphorin 3C)
- ACSL3 (acyl-CoA synthetase long chain family member 3)
- PTGS2 (prostaglandin-endoperoxide synthase 2)
- KRT7 (keratin 7)
- KRT8 (keratin 8)
- TBC1D8 (TBC1 domain family member 8)
- SLC38A1 (solute carrier family 38 member 1)
- ELF3 (E74 like ETS transcription factor 3)
- HLA-B (major histocompatibility complex, class I, B)
- LMO7 (LIM domain 7)
- RPS25 (ribosomal protein S25)
- PDLIM5 (PDZ and LIM domain 5)
- CEACAM5 (CEA cell adhesion molecule 5)
- PARP14 (poly(ADP-ribose) polymerase family member 14)
- RPS24 (ribosomal protein S24)
- CP (ceruloplasmin)
- ANXA2 (annexin A2)
- ANKRD12 (ankyrin repeat domain 12)
- AKR1C1 (aldo-keto reductase family 1 member C1)
- MYO1D (myosin ID)
- ATP1B1 (ATPase Na+/K+ transporting subunit beta 1)
- AGAP1 (ArfGAP with GTPase domain, ankyrin repeat and PH domain 1)
- FNDC3B (fibronectin type III domain containing 3B)
- TPT1 (tumor protein, translationally-controlled 1)
- IGFBP5 (insulin like growth factor binding protein 5)
- RPL34 (ribosomal protein L34)
- NRIP1 (nuclear receptor interacting protein 1)
- LIMCH1 (LIM and calponin homology domains 1)
- MAML2 (mastermind like transcriptional coactivator 2)
- TRIM56 (tripartite motif containing 56)
- PRKCA (protein kinase C alpha)
- WASF2 (WASP family member 2)
- ANKRD10 (ankyrin repeat domain 10)
- CHML (CHM like Rab escort protein)
- NCOA7 (nuclear receptor coactivator 7)
- SEMA4B (semaphorin 4B)
- GNB1 (G protein subunit beta 1)
- S100A6 (S100 calcium binding protein A6)
- HERC4 (HECT and RLD domain containing E3 ubiquitin protein ligase 4)
- MYO1E (myosin IE)
- LPP (LIM domain containing preferred translocation partner in lipoma)
- JAK1 (Janus kinase 1)
- SPTSSA (serine palmitoyltransferase small subunit A)
- BMPR2 (bone morphogenetic protein receptor type 2)
- CATSPERB (catsper channel auxiliary subunit beta)
- SLC38A2 (solute carrier family 38 member 2)
- RICTOR (RPTOR independent companion of MTOR complex 2)
- EGLN3 (egl-9 family hypoxia inducible factor 3)
- AKAP13 (A-kinase anchoring protein 13)
- S100A9 (S100 calcium binding protein A9)
- CSGALNACT1 (chondroitin sulfate N-acetylgalactosaminyltransferase 1)
- ABCC3 (ATP binding cassette subfamily C member 3)
- WSB1 (WD repeat and SOCS box containing 1)
- PERP (p53 apoptosis effector related to PMP22)
- PITPNC1 (phosphatidylinositol transfer protein cytoplasmic 1)
- EHBP1 (EH domain binding protein 1)
- MAP3K5 (mitogen-activated protein kinase kinase kinase 5)
- RAB27B (RAB27B, member RAS oncogene family)
- KRT19 (keratin 19)
- OAS1 (2'-5'-oligoadenylate synthetase 1)
- EPS8 (EGFR pathway substrate 8, signaling adaptor)
- NT5C2 (5'-nucleotidase, cytosolic II)
- TMOD3 (tropomodulin 3)
- RNF213 (ring finger protein 213)
- MX1 (MX dynamin like GTPase 1)
- BAIAP2L1 (BAR/IMD domain containing adaptor protein 2 like 1)
- AGR2 (anterior gradient 2, protein disulphide isomerase family member)
- PCED1B (PC-esterase domain containing 1B)
- ADGRF1 (adhesion G protein-coupled receptor F1)
- DSCAM (DS cell adhesion molecule)
- DOCK9 (dedicator of cytokinesis 9)
- PTPN12 (protein tyrosine phosphatase non-receptor type 12)
- PTMA (prothymosin alpha)
- SRGAP1 (SLIT-ROBO Rho GTPase activating protein 1)
- SDC4 (syndecan 4)
- FOXP1 (forkhead box P1)

Gene list: Docetaxel_NCI-H1573
Docetaxel perturbation in NCI-H1573 cell line (Tahoe Therapeutics)
